Gene list: CPC018 NPC 24H-norethindrone-10.0
Species: Homo sapiens
Database: Enrichr library LINCS L1000 Chem Pert
Set type: genes differentially expressed after treatment with a drug or compound
Resource: https://clue.io/

Up-regulated or higher (55):
ADCY9, ADH5, APEH, ASB4, ASRGL1, BMP10, C1orf35, CCL25, CDC42, CENPS, CEP104, COL8A2, COLQ, CRTC3, CRY2, CUL4A, CYP2W1, DICER1, DUT, DYNC2LI1, ECD, EI24, FTSJ1, GAR1, GRID2,
HDGFL3, HERC6, HUNK, ITGA2B, LDB3, LSM14A, MACROH2A1, MVB12B, NQO2, OGFRL1, PGRMC1, PMAIP1, PPARG, PPFIBP2, PPP1R17, PRKAG2, PSMA2, RASSF2, RBM15B, RFX1, RRP8, SEC61A2, SLC27A3, SNCA, SNTB2,
TFDP1, THAP11, TRIM13, UBE2C, UTP14A

Down-regulated or lower (36):
ADA, ALDOA, ATN1, BCAT2, CADM4, CALU, CALY, CAV2, CCR3, CD40, CHAT, CLEC1B, CLEC4M, DNAJC1, EPN2, ERVMER34-1, FLAD1, FUBP1, GABRA6, GET3, GMNN, HNRNPH2, HTR5A, IGFBP1, ITFG2,
KCNA2, MYO1F, NR0B1, NR0B2, USP7, ZNF821, ZNF83, ZNF862, ZNF91, ZWILCH, ZXDC
